# icSARS CoV_54Hour_None_GSE37827

Organism: Homo sapiens
Source: Harmonizome dataset GEO Signatures of Differentially Expressed Genes for Viral Infections
Set type: virus perturbation
Association: gene-virus associations by differential expression of gene following viral infection
Measurement: gene expression by microarray

Increased expression (300):
LYN, ABTB2, NPFFR2, CARD16, NFE2L3, MT2A, CHTOP, MSL2, AP1G1, CSNK1D, LDLR, TIPARP, CTSS, GBP4, APOBEC3D, ENPP1, ZC3H12A, LOC401317, CD38, PLEKHG3, CHD2, JUNB, DNAJA4, TAF3, MASTL,
RTP4, DRD4, IFNB1, CRTC1, KYNU, ELF4, THBS1, KIF26B, NUAK2, CWC25, NSUN2, EFNB2, CREB5, OPTN, FKBP4, PLSCR1, NOCT, CGAS, USP53, IL1A, G3BP1, ERV9-1, DRD1, ARID4B, GBP5,
TDRD7, BTBD10, COXFA4L3, FNDC3B, TAP1, AEN, FOSL2, ZNF79, SH2D1B, DTX3L, MB21D2, IGF2, GADD45B, FAM225B, GPHRB, RIOK3, IREB2, STING1, TNF, ANKRD1, ATF3, TP53BP2, SLCO3A1, SOCS1, PER2,
ARID5B, SPSB1, CD83, IL12A, SLFN5, PIM3, CD47, SAA4, CCR1, AKAP12, RND3, NFKBIA, BAG3, PPTC7, SOX4, F3, SYNE1, DUSP16, B4GALT5, OCLN, ZNF503, PCGF5, PTPN21, KRTAP2-3, HDAC9,
SRFBP1, RIPK2, THSD7A, ZNF433, SEMA3A, REV3L, IL6, TJP1, BTN2A2, USP30-AS1, ZNF579, ZFY, INTS6, DUSP8, NSUN4, MRTFA, PSMA4, PTP4A1, WARS1, OR52K3P, LMO2, GPBP1, NEDD9, OR1F2P, TRAF1,
TIAM2, MTF1, SUGT1, PPAN, TRIM22, PPP4R2, DHX58, B3GNT5, MYO5B, PSMA3, C3orf52, PER1, KLHL25, ZNF710, TANC2, CXorf38, HLA-G, CARD17P, CASP10, STYK1, ADRB2, CSRNP1, ETV6, DUSP1, CLCF1,
MAFG, NAMPT, FBXW11, ZCCHC8, POTED, ARHGEF6, ARC, CHMP5, GATA3, KLHL29, UBE2H, FOXO1, ZNF292, PTGER4, MOB3C, TENT4B, CXCL17, KLF6, AMOTL1, HK2, DIP2B, INSIG1, CDR2, ISG15, HAUS2,
RASAL2, CDK9, RIPOR2, HLA-DRA, FGD6, CLTRN, EREG, ERCC6, BST2, JUN, SOCS2, FRK, LIFR, KRT23, BCOR, PIM1, POU3F1, PSMD12, WFDC5, BBC3, STK17B, PTX3, YRDC, DUSP2, SGK1,
LAMP3, HSPA4, GPCPD1, VEZF1, TRIO, ELOVL7, TXNRD1, HSPA6, FBXO32, ICAM1, ARRDC3, TRIP12, RUNX2, UIMC1, TSC22D2, GPATCH1, ARRDC2, GMPR, APOBEC3G, EPC1, EDN1, NCOA6, E2F6, IFI6, ABL2,
JAK1, IL20RB, FHL2, CCNK, ETS2, SP100, GPHN, IFI30, HSP90AA1, KLHDC7B, BAZ1A, CD69, KCTD4, DDX21, DACT2, MAP2K4, HSPA4L, METTL22, TAL1, PPP1R10, PTAFR, SP110, ITPKC, CNKSR3, HRH1,
TOR1B, CDH18, UBE2B, SAMD4A, AGPAT5, ZBP1, RBM5, NFX1, GBX2, RPH3A, SPRTN, CHD7, SH3KBP1, ZBTB38, ARL4A, RNF114, SAT1, CH25H, RLIM, TMEM140, SLC25A33, ERRFI1, PHLDA1, ZBTB43, RIPK4,
PPIF, NFKBIE, PTK2, IFI27, KLF4, POMZP3, HSPH1, ENDOD1, SIX4, JAK2, CEBPD, RNF149, METRNL, SP140, MUC13, TLR3, NUB1, SFSWAP, FAF2, MTRNR2L6, FAP, FAM13A, IFRD1, CYP2J2, H1-6

Decreased expression (300):
SEPTIN11 ANXA2R FBXO4 NDUFA12 ZNF219 ITIH2 MGST3 RBM8A ACO1 PBX1 BCAS2 ATP5F1C SKP1 TMX4 FBXO25 C2orf76 VAMP3 MPC2 H3C1 THOC7 ABLIM1 ECI1 IP6K2 ADI1 SPACA9
ANAPC11 TFB2M FZD7 ETFB ALMS1 VWA8 SUFU PSMD4 BRMS1L HPS4 H2AZ1 DSTN TTC12 OVOL2 PARVA SLC25A26 KIFC2 CRYM RBPMS2 HACD1 PEPD COX7A2L RPL23A MLF1 CCDC34
KANK2 DCPH1 TIMM23 UNC119B FARP1 UGT1A6 LOC100506844 KLHDC2 PAPSS2 PRX ULK3 ARB2A KRT10-AS1 ECHS1 NIPSNAP2 RNF187 PIGH ABHD10 RASA4 LSM3 BTF3 CCNDBP1 AP1S2 JKAMP TAMM41
COMMD6 CHRNA5 PRDX1 RIMKLA EN1 FAM149A COMMD9 LOC641746 MORN4 RPL5 SFXN2 TSN BBS9 TMEM230 RASGEF1A XPNPEP3 SMARCD2 DPP7 PYGL KIF3C EHHADH MBOAT2 LOC100287869 RIBC1 HMGB1
KIAA1191 ABHD2 CHCHD4 MRPL3 GLRX5 SUMF2 CNOT7 RABL2A IGBP1 MDP1 APOO WASHC5 BUB3 MXD4 TTC39C DCAF13 FANCL MFF KANSL1-AS1 RNF182 ARHGEF40 TPD52L1 CCNG2 RPLP0 CDCA7
NECAB3 CCDC82 PRDX4 TTC39A AGBL5 OBSL1 FDFT1 KANK1 SLC44A4 TGOLN2 MEDAG H3-3A NOA1 PDZK1 NOP10 LOC100294145 COX16 ALDH7A1 POC1B PLIN5 CLTA CYB5A SUMF1 LOC493754 HNRNPH2
AFMID ATP9B RAB3D ROPN1B CMC4 MAPKAPK5-AS1 DEMA1 ATAT1 DHRSX ISCA1 ETFDH ATP6V0C PRCP C9orf40 IYD PHYHIPL PTGFR RNF128 SLC22A5 LOC439911 TBC1D4 ACYP2 FANCC COPS5 RPL22
DPCD UQCR11 RPS24 ETFA MRNIP PAM AKR7A2 MBTPS1 ABITRAM NMB TM9SF3 FES GATD3 EIF3F HADHB COL4A5 ATF7 GGT7 UBA52 PGAP3 RPL37A LINC00659 PLEKHB2 SMPDL3A UBE2I
RPS4X SEM1 TMEM8B DBN1 CALCOCO1 LOC100132167 PCMT1 RTN3 TALDO1 OSBPL9 AGA AMIGO2 OTUD5 STN1 PSMC1 SPAG6 DBF4 FAM47E NSUN7 PRSS12 EBPL FAM120AOS NICN1 ALG13 CIAO2A
URB1-DT DHTKD1 HOMER2 GPR160 ARV1 COX6C PMEPA1 GLG1 COX14 ALDH6A1 CRYZ NDUFC1 EYA2 ATP5MC3 THOC3 TOM1L1 NAP1L4 PREPL KIAA1549L XTBD1 IFT70A EXOC6B SAXO6 PPM1H MRPL43
GSTM3 FGF7 SPANXA1 CDC42 SLC25A14 SAR1A MTCH2 TMEM120A BECN1 PDK3 MRPL51 PNPLA4 BNIP3L TMEM143 GLB1 EPN3 MESP1 ANKRA2 SMPD2 SORL1 ECI2 ALDH2 FBL LEFTY1 DMAC2
TRMT61B CAPZA1 TMEM106C GOLGA7 ATP5MG KIF13B RSU1 SWSAP1 PIGN ACAT1 SOD3 OAZ3 DLEU1 RETREG2 UFC1 HDDC2 FAM149B1 ABCC2 ADA LRRC40 RAB15 HSD17B11 TMEM25 ROPN1 TMT1B

Study: GSE37827
Link: http://www.ncbi.nlm.nih.gov/geo/query/acc.cgi?acc=GSE37827
